CPC014 A549 6H-BRD-U73238814-10.0
Homo sapiens, Enrichr library LINCS L1000 Chem Pert

Set type: genes differentially expressed after treatment with a drug or compound
Resource: https://clue.io/

Up-regulated or higher (40):
- ACKR4 (atypical chemokine receptor 4)
- ADH5 (alcohol dehydrogenase 5 (class III), chi polypeptide)
- APOC4 (apolipoprotein C4)
- ASGR2 (asialoglycoprotein receptor 2)
- ATP6V0E1 (ATPase H+ transporting V0 subunit e1)
- AVP (arginine vasopressin)
- BRCA2 (BRCA2 DNA repair associated)
- C11orf71 (chromosome 11 open reading frame 71)
- C2CD5 (C2 calcium dependent domain containing 5)
- CAPN6 (calpain 6)
- CCDC59 (coiled-coil domain containing 59)
- CCHCR1 (coiled-coil alpha-helical rod protein 1)
- CD7 (CD7 molecule)
- CDC14A (cell division cycle 14A)
- CHCHD7 (coiled-coil-helix-coiled-coil-helix domain containing 7)
- CRYZ (crystallin zeta)
- CYP2E1 (cytochrome P450 family 2 subfamily E member 1)
- DHX9 (DExH-box helicase 9)
- DNAJC6 (DnaJ heat shock protein family (Hsp40) member C6)
- ELK1 (ETS transcription factor ELK1)
- FLT1 (fms related receptor tyrosine kinase 1)
- GABRA6 (gamma-aminobutyric acid type A receptor subunit alpha6)
- HDGFL3 (HDGF like 3)
- HNRNPH2 (heterogeneous nuclear ribonucleoprotein H2)
- IGHM (immunoglobulin heavy constant mu)
- IL6ST (interleukin 6 cytokine family signal transducer)
- LONRF3 (LON peptidase N-terminal domain and ring finger 3)
- MPC2 (mitochondrial pyruvate carrier 2)
- NALF2 (NALCN channel auxiliary factor 2)
- NOSIP (nitric oxide synthase interacting protein)
- NPRL3 (NPR3 like, GATOR1 complex subunit)
- PIK3R3 (phosphoinositide-3-kinase regulatory subunit 3)
- POLD4 (DNA polymerase delta 4, accessory subunit)
- PRCP (prolylcarboxypeptidase)
- PTGDR (prostaglandin D2 receptor)
- PTK2B (protein tyrosine kinase 2 beta)
- TIPARP (TCDD inducible poly(ADP-ribose) polymerase)
- TRIM13 (tripartite motif containing 13)
- WIPI1 (WD repeat domain, phosphoinositide interacting 1)
- ZC3H7B (zinc finger CCCH-type containing 7B)

Down-regulated or lower (43):
LRRC15, BAZ2A, LINC01565, AQP1, EED, SESN1, IL4R, MTCL1, ABCA6, XBP1, GABRA4, DPF2, PTPN21, ADAM10, CA4, KLC2, ARHGAP25, HAVCR1, PRPF18, FAM153A, CCDC15, BDH2, MYCBP2, FAM234B, AMACR,
KRIT1, BAHCC1, TSPAN4, SH3BP5, ABCA5, PNLIPRP2, AOX1, AURKA, CLDN7, CARMIL1, FAM149B1, ALX3, HDAC6, BHLHE40, CTTN, PGM1, HLA-DMA, ACSBG1
